Organism: Homo sapiens
Source: Enrichr library LINCS L1000 Chem Pert
Set type: genes differentially expressed after treatment with a drug or compound
Resource: https://clue.io/

Up-regulated or higher (53):
- UGDH (UDP-glucose 6-dehydrogenase)
- FN1 (fibronectin 1)
- DHCR24 (24-dehydrocholesterol reductase)
- EBP (EBP cholestenol delta-isomerase)
- PAX8 (paired box 8)
- CYP51A1 (cytochrome P450 family 51 subfamily A member 1)
- HMGCS1 (3-hydroxy-3-methylglutaryl-CoA synthase 1)
- FADS2 (fatty acid desaturase 2)
- SQLE (squalene epoxidase)
- INSIG1 (insulin induced gene 1)
- SCD (stearoyl-CoA desaturase)
- ACSL1 (acyl-CoA synthetase long chain family member 1)
- CLGN (calmegin)
- DUSP6 (dual specificity phosphatase 6)
- THBS1 (thrombospondin 1)
- PLXNC1 (plexin C1)
- FDPS (farnesyl diphosphate synthase)
- FUCA1 (alpha-L-fucosidase 1)
- NPC1 (NPC intracellular cholesterol transporter 1)
- DBI (diazepam binding inhibitor, acyl-CoA binding protein)
- RRAGD (Ras related GTP binding D)
- NPC2 (NPC intracellular cholesterol transporter 2)
- CX3CR1 (C-X3-C motif chemokine receptor 1)
- FASN (fatty acid synthase)
- IDH1 (isocitrate dehydrogenase (NADP(+)) 1)
- VAT1 (vesicle amine transport 1)
- CTSH (cathepsin H)
- ALDOC (aldolase, fructose-bisphosphate C)
- NRGN (neurogranin)
- CLU (clusterin)
- DHCR7 (7-dehydrocholesterol reductase)
- FTH1 (ferritin heavy chain 1)
- TRIB3 (tribbles pseudokinase 3)
- ERG28 (ergosterol biosynthesis 28 homolog)
- FDFT1 (farnesyl-diphosphate farnesyltransferase 1)
- SLC2A6 (solute carrier family 2 member 6)
- GSDME (gasdermin E)
- LSS (lanosterol synthase)
- IDI1 (isopentenyl-diphosphate delta isomerase 1)
- FADS1 (fatty acid desaturase 1)
- ACACA (acetyl-CoA carboxylase alpha)
- CD36 (CD36 molecule (CD36 blood group))
- DUSP4 (dual specificity phosphatase 4)
- LPIN1 (lipin 1)
- HMGCR (3-hydroxy-3-methylglutaryl-CoA reductase)
- GPNMB (glycoprotein nmb)
- MSMO1 (methylsterol monooxygenase 1)
- GNPDA1 (glucosamine-6-phosphate deaminase 1)
- NSDHL (NAD(P) dependent 3-beta-hydroxysteroid dehydrogenase NSDHL)
- MAP7 (microtubule associated protein 7)
- TSC22D3 (TSC22 domain family member 3)
- LDLR (low density lipoprotein receptor)
- HSD17B7 (hydroxysteroid 17-beta dehydrogenase 7)

Down-regulated or lower (11):
FSTL1, COL3A1, COL1A2, RBP1, TUBB2A, LTF, CDH3, CREB1, CTNNAL1, NFATC3, MYCBP

Set: LJP008 A549 24H-UNC0638-10
